Tranilast_CHP-212
Homo sapiens, Harmonizome dataset Tahoe Therapeutics Tahoe 100M Perturbation Atlas

Tranilast perturbation in CHP-212 cell line (Tahoe Therapeutics)

Set type: drug perturbation
Association: gene-drug perturbation associations by differential expression of gene following drug perturbation
Measurement: gene expression by RNA-seq

Increased expression (100):
DST, SPTBN1, GULP1, ZFAND3, LGR5, DSCAM, ITPRID2, ACSL3, SPAG9, HELZ, NAMPT, AKT3, ZFC3H1, GBE1, RUNX1, SMAD3, TLE4, NRIP1, PDE10A, WAC, HIVEP2, RBMS3, CARD16, ETNK1, CNOT1,
PPP6R3, CEMIP, ARHGAP9, PPP2R2A, PELI1, KCTD3, CTNNB1, SVIL, NCKAP1, AFF4, LUC7L3, RNF145, LAMC1, PRKD1, EXT1, TANC1, ZSWIM6, BBX, HNRNPM, CLTC, ARHGEF12, SMG7, MNAT1, NFE2L2, BIRC2,
DHX15, COG6, RUNX1T1, CKAP5, ERC1, PDZRN3, NBAS, OLA1, HSPA8, PSME4, RAB3GAP1, NCOA7, ATL2, SRSF1, NUMB, EEF1A1, RBM33, DNAAF9, AHR, SERINC1, MTREX, LYST, AQR, SETD2, LARP4B,
FMN1, MEMO1, TLK2, HNRNPH1, TRPS1, PPP1R12B, RHEB, MAP3K1, PCNX1, FRMD4A, MACF1, SCAF4, CADM1, SIK3, YEATS2, COL4A1, COPS2, ENPP2, KCNMA1, SIK2, MEF2A, ARFIP1, GNG2, UGCG, WDFY3

Decreased expression (100):
- DDX1 (DEAD-box helicase 1)
- GAPDH (glyceraldehyde-3-phosphate dehydrogenase)
- IGF2 (insulin like growth factor 2)
- PTMA (prothymosin alpha)
- VIM (vimentin)
- RPS6 (ribosomal protein S6)
- AKAP12 (A-kinase anchoring protein 12)
- RPL23 (ribosomal protein L23)
- HSP90B1 (heat shock protein 90 beta family member 1)
- RPL34 (ribosomal protein L34)
- RPS19 (ribosomal protein S19)
- RPL19 (ribosomal protein L19)
- RPLP1 (ribosomal protein lateral stalk subunit P1)
- RPS3 (ribosomal protein S3)
- PABPC1 (poly(A) binding protein cytoplasmic 1)
- RPS12 (ribosomal protein S12)
- FTL (ferritin light chain)
- EIF1 (eukaryotic translation initiation factor 1)
- RPS24 (ribosomal protein S24)
- TMSB10 (thymosin beta 10)
- RPL35A (ribosomal protein L35a)
- HSP90AB1 (heat shock protein 90 alpha family class B member 1)
- RPL26 (ribosomal protein L26)
- HILPDA (hypoxia inducible lipid droplet associated)
- NUCKS1 (nuclear casein kinase and cyclin dependent kinase substrate 1)
- RPL37A (ribosomal protein L37a)
- RPL32 (ribosomal protein L32)
- TPT1 (tumor protein, translationally-controlled 1)
- REV3L (REV3 like, DNA directed polymerase zeta catalytic subunit)
- RPL37 (ribosomal protein L37)
- ACTG1 (actin gamma 1)
- NDRG1 (N-myc downstream regulated 1)
- RPL31 (ribosomal protein L31)
- RPS17 (ribosomal protein S17)
- RPL36 (ribosomal protein L36)
- TRIB2 (tribbles pseudokinase 2)
- NALF1 (NALCN channel auxiliary factor 1)
- RPS14 (ribosomal protein S14)
- RPS8 (ribosomal protein S8)
- CRH (corticotropin releasing hormone)
- RPL38 (ribosomal protein L38)
- HSP90AA1 (heat shock protein 90 alpha family class A member 1)
- RPS29 (ribosomal protein S29)
- RPS27 (ribosomal protein S27)
- RPS25 (ribosomal protein S25)
- GNAS (GNAS complex locus)
- LSAMP (limbic system associated membrane protein)
- RPL12 (ribosomal protein L12)
- RPS16 (ribosomal protein S16)
- WDR45B (WD repeat domain 45B)
- S100A9 (S100 calcium binding protein A9)
- TOP2A (DNA topoisomerase II alpha)
- SYT1 (synaptotagmin 1)
- RPL9 (ribosomal protein L9)
- H3-3B (H3.3 histone B)
- DDIT4 (DNA damage inducible transcript 4)
- RPL11 (ribosomal protein L11)
- B2M (beta-2-microglobulin)
- RPS23 (ribosomal protein S23)
- TOMM20 (translocase of outer mitochondrial membrane 20)
- RPL28 (ribosomal protein L28)
- RPL18 (ribosomal protein L18)
- PTPRD (protein tyrosine phosphatase receptor type D)
- NCAM2 (neural cell adhesion molecule 2)
- RPS11 (ribosomal protein S11)
- RPLP0 (ribosomal protein lateral stalk subunit P0)
- LMAN1 (lectin, mannose binding 1)
- RPS27A (ribosomal protein S27a)
- RPL27 (ribosomal protein L27)
- SPARC (secreted protein acidic and cysteine rich)
- DSTN (destrin, actin depolymerizing factor)
- TPI1 (triosephosphate isomerase 1)
- RPL7A (ribosomal protein L7a)
- LDHA (lactate dehydrogenase A)
- PRRC2C (proline rich coiled-coil 2C)
- RACK1 (receptor for activated C kinase 1)
- RPS13 (ribosomal protein S13)
- POFUT4 (protein O-fucosyltransferase 4)
- RPL35 (ribosomal protein L35)
- RPS5 (ribosomal protein S5)
- MSI2 (musashi RNA binding protein 2)
- RPS21 (ribosomal protein S21)
- RPL5 (ribosomal protein L5)
- IGFBP3 (insulin like growth factor binding protein 3)
- KTN1 (kinectin 1)
- RPL8 (ribosomal protein L8)
- SCG2 (secretogranin II)
- S100A6 (S100 calcium binding protein A6)
- NME2 (NME/NM23 nucleoside diphosphate kinase 2)
- ARL6IP1 (ARL6 interacting reticulophagy regulator 1)
- ASPH (aspartate beta-hydroxylase)
- TBX2 (T-box transcription factor 2)
- RPLP2 (ribosomal protein lateral stalk subunit P2)
- ANXA2 (annexin A2)
- CCNI (cyclin I)
- NAP1L1 (nucleosome assembly protein 1 like 1)
- LDHB (lactate dehydrogenase B)
- P4HA1 (prolyl 4-hydroxylase subunit alpha 1)
- VDAC1 (voltage dependent anion channel 1)
- NACA (nascent polypeptide associated complex subunit alpha)
